Gene list: CRCGN015_MCF10A.WT.HP_24H:B05
Species: Homo sapiens
Database: Harmonizome dataset Carcinogenome Chemical Perturbation Carcinogenicity Signatures
Description: DMSO perturbation at 24 h in MCF10A.WT.HP (Carcinogenome)
Set type: small molecule perturbation
Association: gene-small molecule perturbation associations by differential expression of gene following small molecule perturbation
Measurement: gene expression by L1000 assay

Increased expression (98):
- ADRB2 (adrenoceptor beta 2)
- MEF2C (myocyte enhancer factor 2C)
- STK10 (serine/threonine kinase 10)
- WIF1 (Wnt inhibitory factor 1)
- FAIM (Fas apoptotic inhibitory molecule)
- FGFR4 (fibroblast growth factor receptor 4)
- USP9Y (ubiquitin specific peptidase 9 Y-linked)
- MYBL2 (MYB proto-oncogene like 2)
- CDH5 (cadherin 5)
- SNAP25 (synaptosome associated protein 25)
- MYL9 (myosin light chain 9)
- COL11A1 (collagen type XI alpha 1 chain)
- HYOU1 (hypoxia up-regulated 1)
- NXF2B (nuclear RNA export factor 2B)
- IGHMBP2 (immunoglobulin mu DNA binding protein 2)
- APBB2 (amyloid beta precursor protein binding family B member 2)
- PRKX (protein kinase cAMP-dependent X-linked catalytic subunit)
- ACKR3 (atypical chemokine receptor 3)
- IDE (insulin degrading enzyme)
- MMRN1 (multimerin 1)
- KIT (KIT proto-oncogene, receptor tyrosine kinase)
- CD93 (CD93 molecule)
- ROBO4 (roundabout guidance receptor 4)
- KDM5D (lysine demethylase 5D)
- TMEM39B (transmembrane protein 39B)
- ZFY (zinc finger protein Y-linked)
- GNG3 (G protein subunit gamma 3)
- CDKN1B (cyclin dependent kinase inhibitor 1B)
- SNAP91 (synaptosome associated protein 91)
- STMN2 (stathmin 2)
- ACAA1 (acetyl-CoA acyltransferase 1)
- SNCB (synuclein beta)
- TNNI1 (troponin I1, slow skeletal type)
- FBXO41 (F-box protein 41)
- GDAP1 (ganglioside induced differentiation associated protein 1)
- SH3BP5 (SH3 domain binding protein 5)
- SEMA6A (semaphorin 6A)
- VWF (von Willebrand factor)
- MMRN2 (multimerin 2)
- RAPSN (receptor associated protein of the synapse)
- RAPGEF1 (Rap guanine nucleotide exchange factor 1)
- ATP1A3 (ATPase Na+/K+ transporting subunit alpha 3)
- TIE1 (tyrosine kinase with immunoglobulin like and EGF like domains 1)
- TRAIP (TRAF interacting protein)
- AP3B2 (adaptor related protein complex 3 subunit beta 2)
- CALB2 (calbindin 2)
- FSD1 (fibronectin type III and SPRY domain containing 1)
- RUNDC3A (RUN domain containing 3A)
- ELAVL4 (ELAV like RNA binding protein 4)
- INA (internexin neuronal intermediate filament protein alpha)
- SH3GL2 (SH3 domain containing GRB2 like 2, endophilin A1)
- CIAO3 (cytosolic iron-sulfur assembly component 3)
- ZNF589 (zinc finger protein 589)
- NOTCH1 (notch receptor 1)
- SOX17 (SRY-box transcription factor 17)
- ANGPT2 (angiopoietin 2)
- EMCN (endomucin)
- USP13 (ubiquitin specific peptidase 13)
- ZC3H3 (zinc finger CCCH-type containing 3)
- ICAM2 (intercellular adhesion molecule 2)
- TENM3 (teneurin transmembrane protein 3)
- BZW2 (basic leucine zipper and W2 domains 2)
- DNMT3A (DNA methyltransferase 3 alpha)
- UPB1 (beta-ureidopropionase 1)
- S1PR1 (sphingosine-1-phosphate receptor 1)
- NUAK1 (NUAK family kinase 1)
- NOTCH4 (notch receptor 4)
- NSG2 (neuronal vesicle trafficking associated 2)
- EIF1AY (eukaryotic translation initiation factor 1A Y-linked)
- TRAM2 (translocation associated membrane protein 2)
- TNNI2 (troponin I2, fast skeletal type)
- CADM1 (cell adhesion molecule 1)
- VTN (vitronectin)
- ERG (ETS transcription factor ERG)
- TMEM151B (transmembrane protein 151B)
- EFCC1 (EF-hand and coiled-coil domain containing 1)
- PLXNC1 (plexin C1)
- AMPH (amphiphysin)
- RGS19 (regulator of G protein signaling 19)
- ETS1 (ETS proto-oncogene 1, transcription factor)
- MAP3K11 (mitogen-activated protein kinase kinase kinase 11)
- PECAM1 (platelet and endothelial cell adhesion molecule 1)
- MMP2 (matrix metallopeptidase 2)
- CLDN5 (claudin 5)
- GJA1 (gap junction protein alpha 1)
- MYBPC2 (myosin binding protein C2)
- NPPB (natriuretic peptide B)
- TBL1Y (transducin beta like 1 Y-linked)
- PDHA2 (pyruvate dehydrogenase E1 subunit alpha 2)
- WASHC5 (WASH complex subunit 5)
- PRKCH (protein kinase C eta)
- FRAT1 (FRAT regulator of Wnt signaling pathway 1)
- NLGN4Y (neuroligin 4 Y-linked)
- MFNG (MFNG O-fucosylpeptide 3-beta-N-acetylglucosaminyltransferase)
- CYTH4 (cytohesin 4)
- SLC25A13 (solute carrier family 25 member 13)
- SOX18 (SRY-box transcription factor 18)
- HLA-DRB4 (major histocompatibility complex, class II, DR beta 4)

Decreased expression (38):
- TES (testin LIM domain protein)
- MSN (moesin)
- MSMO1 (methylsterol monooxygenase 1)
- HSD17B10 (hydroxysteroid 17-beta dehydrogenase 10)
- CDC20 (cell division cycle 20)
- CHMP4B (charged multivesicular body protein 4B)
- PSMB8 (proteasome 20S subunit beta 8)
- CD81 (CD81 molecule)
- GOLT1B (golgi transport 1B)
- ITFG1 (integrin alpha FG-GAP repeat containing 1)
- RGS2 (regulator of G protein signaling 2)
- NUSAP1 (nucleolar and spindle associated protein 1)
- SLC35F2 (solute carrier family 35 member F2)
- HMG20B (high mobility group 20B)
- CBR1 (carbonyl reductase 1)
- CLPX (caseinolytic mitochondrial matrix peptidase chaperone subunit X)
- PCDHB16 (protocadherin beta 16)
- CPVL (carboxypeptidase vitellogenic like)
- DNAJA2 (DnaJ heat shock protein family (Hsp40) member A2)
- TSR2 (TSR2 ribosome maturation factor)
- ILK (integrin linked kinase)
- LONP2 (lon peptidase 2, peroxisomal)
- SMC1A (structural maintenance of chromosomes 1A)
- CLTC (clathrin heavy chain)
- DNAJA3 (DnaJ heat shock protein family (Hsp40) member A3)
- NDN (necdin, MAGE family member)
- BUD23 (BUD23 rRNA methyltransferase and ribosome maturation factor)
- CAB39 (calcium binding protein 39)
- LPGAT1 (lysophosphatidylglycerol acyltransferase 1)
- DECR1 (2,4-dienoyl-CoA reductase 1)
- TIMP1 (TIMP metallopeptidase inhibitor 1)
- NDUFAF1 (NADH:ubiquinone oxidoreductase complex assembly factor 1)
- LDHA (lactate dehydrogenase A)
- UBA1 (ubiquitin like modifier activating enzyme 1)
- GTF3C3 (general transcription factor IIIC subunit 3)
- YTHDC1 (YTH N6-methyladenosine RNA binding protein C1)
- TSPAN31 (tetraspanin 31)
- MBD5 (methyl-CpG binding domain protein 5)
